CPC014 A549 24H-BRD-K83972459-10.0
Homo sapiens, Enrichr library LINCS L1000 Chem Pert

Set type: genes differentially expressed after treatment with a drug or compound
Resource: https://clue.io/

Up-regulated or higher (98):
- ACAT2 (acetyl-CoA acetyltransferase 2)
- ADAM23 (ADAM metallopeptidase domain 23)
- ADCYAP1 (adenylate cyclase activating polypeptide 1)
- AICDA (activation induced cytidine deaminase)
- AMOT (angiomotin)
- ANKMY1 (ankyrin repeat and MYND domain containing 1)
- APBA1 (amyloid beta precursor protein binding family A member 1)
- APRT (adenine phosphoribosyltransferase)
- ARHGAP28 (Rho GTPase activating protein 28)
- ARHGAP35 (Rho GTPase activating protein 35)
- ARID1A (AT-rich interaction domain 1A)
- ATN1 (atrophin 1)
- ATP2A3 (ATPase sarcoplasmic/endoplasmic reticulum Ca2+ transporting 3)
- BHLHE40 (basic helix-loop-helix family member e40)
- BLOC1S1 (biogenesis of lysosomal organelles complex 1 subunit 1)
- BLTP1 (bridge-like lipid transfer protein family member 1)
- BTRC (beta-transducin repeat containing E3 ubiquitin protein ligase)
- CA12 (carbonic anhydrase 12)
- CACNA1D (calcium voltage-gated channel subunit alpha1 D)
- CACNB2 (calcium voltage-gated channel auxiliary subunit beta 2)
- CALU (calumenin)
- CASP6 (caspase 6)
- CCND2 (cyclin D2)
- CD4 (CD4 molecule)
- CD40 (CD40 molecule)
- CD6 (CD6 molecule)
- CDC45 (cell division cycle 45)
- CDO1 (cysteine dioxygenase type 1)
- CDS2 (CDP-diacylglycerol synthase 2)
- CEP164 (centrosomal protein 164)
- CFH (complement factor H)
- CGGBP1 (CGG triplet repeat binding protein 1)
- CHRD (chordin)
- CHRDL1 (chordin like 1)
- CHRNA3 (cholinergic receptor nicotinic alpha 3 subunit)
- CLASP2 (cytoplasmic linker associated protein 2)
- CLCN7 (Cl-/H+ antiporter 7)
- CRISP1 (cysteine rich secretory protein 1)
- CUL5 (cullin 5)
- CYP4F11 (cytochrome P450 family 4 subfamily F member 11)
- DNAJC16 (DnaJ heat shock protein family (Hsp40) member C16)
- DPM2 (dolichyl-phosphate mannosyltransferase subunit 2, regulatory)
- DSG2 (desmoglein 2)
- DSTNP2 (DSTN pseudogene 2)
- DUSP4 (dual specificity phosphatase 4)
- EDNRA (endothelin receptor type A)
- EI24 (EI24 autophagy associated transmembrane protein)
- ELP4 (elongator acetyltransferase complex subunit 4)
- EN1 (engrailed homeobox 1)
- EP400 (E1A binding protein p400)
- ERG28 (ergosterol biosynthesis 28 homolog)
- FBXO24 (F-box protein 24)
- FRS2 (fibroblast growth factor receptor substrate 2)
- GAB2 (GRB2 associated binding protein 2)
- GHR (growth hormone receptor)
- GNB1 (G protein subunit beta 1)
- GNB5 (G protein subunit beta 5)
- GNL3L (G protein nucleolar 3 like)
- GOLGA1 (golgin A1)
- GPAA1 (glycosylphosphatidylinositol anchor attachment 1)
- GUCY1B1 (guanylate cyclase 1 soluble subunit beta 1)
- GUCY1B2 (guanylate cyclase 1 soluble subunit beta 2 (pseudogene))
- HERC5 (HECT and RLD domain containing E3 ubiquitin protein ligase 5)
- HESX1 (HESX homeobox 1)
- HK1 (hexokinase 1)
- HSPA1A (heat shock protein family A (Hsp70) member 1A)
- HTR3A (5-hydroxytryptamine receptor 3A)
- HUS1 (HUS1 checkpoint clamp component)
- IGF1R (insulin like growth factor 1 receptor)
- ITGB5 (integrin subunit beta 5)
- KCNJ5 (potassium inwardly rectifying channel subfamily J member 5)
- KIAA0753 (KIAA0753)
- KIF20A (kinesin family member 20A)
- MSH6 (mutS homolog 6)
- MTF2 (metal response element binding transcription factor 2)
- NABP1 (nucleic acid binding protein 1)
- NAXD (NAD(P)HX dehydratase)
- NIPSNAP1 (nipsnap homolog 1)
- NOTCH1 (notch receptor 1)
- ODR4 (odr-4 GPCR localization factor homolog)
- P4HA2 (prolyl 4-hydroxylase subunit alpha 2)
- PACSIN3 (protein kinase C and casein kinase substrate in neurons 3)
- PLPP1 (phospholipid phosphatase 1)
- PMAIP1 (phorbol-12-myristate-13-acetate-induced protein 1)
- PNP (purine nucleoside phosphorylase)
- PPIG (peptidylprolyl isomerase G)
- PPP1R17 (protein phosphatase 1 regulatory subunit 17)
- RAD50 (RAD50 double strand break repair protein)
- RTN3 (reticulon 3)
- STK10 (serine/threonine kinase 10)
- TAF1A (TATA-box binding protein associated factor, RNA polymerase I subunit A)
- TASL (TLR adaptor interacting with endolysosomal SLC15A4)
- TFEB (transcription factor EB)
- TWF2 (twinfilin actin binding protein 2)
- USP14 (ubiquitin specific peptidase 14)
- VCAM1 (vascular cell adhesion molecule 1)
- ZWINT (ZW10 interacting kinetochore protein)
- ZXDB (zinc finger X-linked duplicated B)

Down-regulated or lower (69):
ACTB, ACTR5, AEBP1, AGXT, AKR1C3, AKT1, ALDH18A1, APBB2, AQP1, ARHGEF40, ASAH1, ATP6V1D, AURKA, BCLAF1, BCR, CACNA1I, CAP2, CCL5, CCNC, CEP72, CES3, CHD7, CHML, CHRNA4, CLCNKB,
COL10A1, COL11A1, COL16A1, COL4A3, CROCCP3, CTDP1, CXCR5, DAXX, DDR2, DICER1, DKK3, DMP1, DSP, DUSP3, EED, ELK4, FNDC4, FZD7, GORASP2, GPR161, IGFALS, ITGB3BP, JMJD6, KIAA0485, L1CAM,
L1TD1, MFNG, MTCL1, MYL9, NRG1, NRIP2, NRIP3, OXCT1, PIGB, SCAND1, SH3BP5, SLC35F2, SLC5A6, STAT5B, TAFAZZIN, THAP11, TOX4, XBP1, YRDC
